Organism: Homo sapiens
Source: KnockTF
Method: differential expression after knockdown or knockout of a transcription factor or cofactor; direction is not given

Most changed genes, in the source's order (500):
FZD3 CABP1 LOC100129935 PEG3 MCF2L SLC4A9 FZD9 CRISPLD1 PROX1 GFPT2 TRIM50 FMN2 FBLN2 FBN3 CRIP2 KIF5C B3GNT3 DISC1 GTF2A1L SCML1 RND3 CYP1A1 HUNK EBF1 SCUBE2
NPW CCT8L2 DBIL5P ITGA3 MYO1H IGSF9B CCNB3 EGR2 SH3BP4 IFIT1 CD79B HAPLN2 DTX4 ABCA4 PLS3 XCL1 SCAND1 MEFV PRDM16 TMPRSS3 SLC16A14 WDR72 GOLGA8DP ADRA1D ALOX12B
TGFB2 DNAH6 ZSWIM5 ZNF470 ZFR2 TTC22 RBMS1 SNORA71B MSC KIAA1755 SYN1 FAM41C CDH7 HAL EYA4 FAM182A ATP13A4 STRA6 ETNK2 PTPN14 SLC6A1 BICDL2 FAT3 WDR49 ANG
CDH1 SSPOP CD4 NME3 KIF17 CYP27A1 CDC42EP2 SPSB1 TAF7L CRISPLD2 NTRK3 MPZL2 FSCN3 RNASE4 ZNF516 SMAD1 CYP19A1 PIWIL2 SYT1 DRD4 ABCG2 DIP2C BEND2 ALOXE3 IGFL4
MGAM ZNF439 CNN3 NDUFS7 SLC6A2 ABCC3 DENND2D CCNI2 DISP2 CD14 NICOL1 TEKTIP1 TMEM132A RAB25 ASB16 TNFRSF25 GAP43 SYCE1L TNFRSF11A ANKRD53 ENPP1 KCNK6 MARVELD2 ENAH CNIH2
CRYBB1 ADAP1 ETV2 H2AC15 DISP1 CCDC85B APOBEC3H KLHL25 CYGB TSSK6 PLB1 SH3PXD2B SYTL2 PGM1 ARHGEF26 SPDEF GDPD2 PRR7 ANO3 ZFHX2 NKD1 ATP10D ANKRD30A F2RL1 TMEM63C
GBX2 MCC CMKLR1 OR52A1 EYS FAT4 SIRPB2 OR2L2 IFITM4P RTL1 ANTXRL TNFSF13 KCNRG CDON CHD5 VWA1 CD101 ADAT3 BEGAIN JAM2 NDUFB7 PLXNB3 LCN2 NOS3 VCAN
RUNDC3A CRISP3 GNMT FXYD7 MEIG1 LAMC3 KCNMB4 ADAMTS20 RHPN1 FGD4 GBP4 ABCC2 JSRP1 MMP23B MGLL NEFM PRKCG SPDYA SLC22A1 KANK3 FAM66C ELF3 PABPN1L MMEL1 MFAP4
CEND1 H1-7 PLPP3 TSPAN15 RNLS DPM3 MZT2B PRSS33 MAPK10 F10 PDE6B SAMD3 ABTB2 HS6ST2 DSCR9 TRAPPC5 ZNF556 COX6B2 CELF4 DSC3 NKG7 NKX3-1 RASSF6 RBMXL2 JUNB
SIVA1 ATP1A2 PLEKHB1 TRPV5 CCDC110 FSTL5 HES4 EML6 PRR22 ZNHIT2 PFN2 LOC100132215 LARGE1 FREM1 PHLDA2 MFNG GCK RIPK3 HBQ1 NLRP7 CR2 PKHD1L1 LRRC4B AEBP1 CT47B1
ARMCX2 OPLAH IFFO1 ACP3 GPC1 ULK2 ANGPT2 HSD17B7P2 NINL PKD2L1 XPNPEP2 NCAN AOX1 NLGN4X ABCA6 TIAM1 ITGB2 ADCY9 NIBAN3 C1orf220 CPLX3 DCAF8L1 MZT2A NUBP2 TMEM88
ADAM11 FAM174C FXYD4 CDHR2 PDE4C MMRN2 PLEKHN1 GJB7 MGAT4A PITX3 FBXL16 LGALS4 SCN5A NOXA1 NKAIN1 CBLN1 LIF IGFN1 GLS2 NRCAM NRXN3 RASGEF1B GJC2 DIO1 TRIML2
SLC41A2 FNDC11 ZNF667 SOX18 FGD3 CNTN5 BDH1 UBTD1 BCL3 C16orf46 MT1X TMEM59L LOC100240735 GRIP1 LRRC56 RTN4R GZMB H2BW1 GZMM MYL7 BBLN RASGRF1 EDN1 IL11 GUCY2F
NPR3 HPCAL4 TEK SCN7A PDLIM3 ADAMTS9 SAMD14 LCN15 MYL11 NLRP10 SLC35F3 FAM131C MAGEE1 C1orf159 APOC2 EGFL7 LOC100129138 POLR2L LOXL2 CHTF18 ANTKMT ATP8A1 F12 ADORA2A FAM86B2
TAS1R1 ZNF781 LTBP2 OSBPL1A MATN1 CCL2 DOCK7 ZNF827 UBASH3A C12orf75 RBM46 KIF25 TRAF1 CUBN PDGFRB NR4A3 MORN3 CPA2 SLFN12 MAGEE2 ZNRD2 LRFN4 HMX3 HBA2 PSORS1C1
DDX43 RNF144B HMCN1 LMOD3 CIDEC NHERF2 GUCY1B2 MATN2 ARHGAP4 METRNL UGT2B7 CACNA1H TAS2R13 PLCXD2 TPRN FRMD6 MYO15A ALCAM CACNA1F H1-5 ABCA10 CATSPER1 CHLSN SLC9A7 OSCP1
TMPRSS15 GRIN1 NOTCH3 JAM3 GZMH ACY1 ZNF837 GPR153 LRRTM1 FMO5 HOMER2 CYTH4 TGFBI OTOA DVL1 EME2 SSH3 COQ8B GALNT13 PGLYRP4 ZNF414 MAL2 FARP1 CFAP96 IRGM
MGC16275 PLA2G4C PCSK4 PDF PITX1 RPH3AL CDT1 CAGE1 SATB1 ARK2C ZNF541 RBMS2 CPE SLC75A1 LDB2 RYR3 TIMM13 SLC2A9 CAMK2D TXK KISS1R CASC2 PPARG GNRH2 EMILIN1
UBL4B RASSF7 THPO GPR155 ACSM5 TRIM39-RPP21 ACOT2 LAMC1 PNLDC1 KREMEN2 H2AC17 ITGA10 CACNA1D SAP25 GREB1 SPATA2L H2AC19 NSUN7 ZBTB46 CLEC4M MATCAP2 TRIM2 MPST ZNF668 RNF208
MASP2 HHAT EPHA8 CAPN6 SLC22A17 SUSD2 PCYT1B CAP2 SOX4 NKX2-2 CNGA4 RAMP1 CHIT1 EPHB2 RAB33A NHSL1 NACAD RAB15 ADCYAP1 CGN LEFTY2 ITPKB UNC80 ATP6V0D2 GABRA2

Perturbed factor: PAN2 (DataSet_04_017)
